# ZC4H2

Organism: Homo sapiens
Source: CM4AI KOLF21J CRISPRi Gene Perturbation Atlas, Harmonizome

Up-regulated genes (262):
NIPAL4, PGLYRP1, RAPSN, ENPP6, PDE6B, MAOB, MYH6, A1CF, PCDHGA3, H3C13, FAM181B, PLEKHA5, PKP1, SERPINC1, PCDHB13, GHRH, NSG2, SPDYC, ZCCHC12, TMC2, SLC5A5, BCO1, FBXO28, SPATA46, NWD2,
ARSI, PHACTR3, GPATCH1, PPM1J, HPX, INTS12, NGB, MRLN, PRRT3, PYY, SLC39A12, SIGLEC15, ELAVL2, ABCA12, SIGLEC9, SORBS1, CD3E, KCNJ1, PLET1, PTPMT1, TMEM86B, BIN2, TCAP, ADTRP, NPAP1,
CD34, PLAUR, ZNF354A, TMEM71, F8, SNTN, POF1B, LIPC, SGPP2, GTPBP6, LEMD3, MAB21L3, HLA-DQA1, IDH3A, PSMA8, CXCR4, CTBS, SCN3A, RIOK1, GK3, KCNS1, NELFB, AGAP2, RPH3A, TNS4,
ASNS, COPG2, FOXN4, TM4SF19, USF1, GSTO1, STKLD1, PF4V1, PIWIL3, HUS1B, SLCO1C1, C7orf57, MYO16, LTF, AWAT1, BTNL2, TSPAN16, GUCY2D, MED28, GLRX2, B3GNT3, PRSS27, MAGEB17, TLE6, MARK3,
WDR93, SLC31A2, HMX2, DEDD2, EMP1, TRIM27, CLDN16, NEDD4L, LOC107986837, GJA4, KCNE2, ALPG, CLMP, SERPINB8, CACNA1S, C1orf146, CLIC5, PCDHGB5, MAL, STAB1, NAPSA, SP7, DENND2C, SAMD15, ZBTB42,
CCDC195, PARP10, DDI1, GBP3, SLITRK4, TREML1, SLC38A3, PHF6, SLC6A17, TPM1, ZAP70, ATOH8, TG, CDRT15, C6orf118, PLA2G10, WDR4, NNMT, SARS1, DEFB107B, DCDC2B, ANKRD31, PLVAP, ANKRD40CL, MYADML2,
SCRT2, GSTA2, KHDC3L, SYCE3, CFAP206, CRYBB3, LCE1C, CTIF, BTG4, VWC2L, ADPRH, PDE6A, BTBD17, MT1A, ONECUT1, KCNA5, SLC36A3, GCNT3, UBQLNL, SLC49A3, GALNTL5, DNAAF6, HLA-DRB1, ZNF492, RAD51AP1,
FLNC, ISLR, RNF39, CENPO, CTSE, PLCD3, FABP12, NTRK1, ARHGEF9, FAM194C, RNPC3, APLN, SND1, CYP11A1, NOL3, CTXND1, ZC3H11C, LGSN, TMEM132C, NRAS, EPB41, IFT81, RALYL, TFCP2L1, GABBR2,
GSC, SOCS6, SEC14L2, HHLA1, CYP3A4, NOP9, H3C14, CLEC18B, SLC22A14, MISP, AFM, SULT6B1, MAGIX, C9, SERPINA11, TMA7B, SLC4A9, C19orf85, AGL, POLR3F, ATP10B, GFY, TACC1, APOBEC4, PGA3,
TRPM8, ERMN, BLNK, SLC9C2, FOXD4L1, GUCY2F, CCL27, RFPL1, MTAP, C1QL2, NMT1, MUC6, GOLGA6C, CDH12, CACNG2, PCDHGA11, STX11, STARD6, LGALS3BP, CDPF1, GOLGA6L4, TNFRSF18, MESP1, THG1L, GPR149,
APOL1, SLC45A4, CRB1, GP1BA, ANGPTL5, KIRREL2, GOLGA8K, RIMBP2, GIMAP2, PEMT, EBLN1, GPX7
